# GUCY2D

Organism: Homo sapiens
Source: Harmonizome dataset LINCS L1000 CMAP CRISPR Knockout Consensus Signatures
Set type: gene perturbation
Association: gene-gene associations by differential expression of gene A following perturbation of gene B
Measurement: gene expression by L1000 assay

guanylate cyclase 2D, membrane (retina-specific). This gene encodes a retina-specific guanylate cyclase, which is a member of the membrane guanylyl cyclase family. Like other membrane guanylyl cyclases, this enzyme has a hydrophobic amino-terminal signal sequence followed by a large extracellular domain, a single membrane spanning domain, a kinase homology domain, and a guanylyl cyclase catalytic domain. In contrast to other membrane guanylyl cyclases, this enzyme is not activated by natriuretic peptides. Mutations in this gene result in Leber congenital amaurosis and cone-rod dystrophy-6 diseases. [provided by RefSeq, Dec 2008] (NCBI Entrez Gene Database, 3000)

Increased expression (250):
DLK1 IGFBP2 BGN BAMBI QPCT ICAM2 CD320 RPS4Y1 MDK SRPX TSPYL5 CYP4B1 TUBB2B ADIRF RFTN1 SERPINB6 SPON2 ADGRF5 GPR137B COPS7A GYPC LRRC17 MSMB SLC75A1 COL9A2
GSTP1 TRIB2 LAMP5 NPTX2 TMSB15A CD81 KLK11 NES GPX1 TAF10 AKAP12 ENG ARID4A GPX7 SRGN SNCA CHAC1 KRT14 AEBP1 PTN PGLS SPRY4 ECM1 S100A11 TMEM204
RGS4 NNMT CRABP1 LPCAT1 MT1X NARF PPIE QSOX1 EIF4E2 IFI6 PDLIM2 SPRED2 SF3A2 HMGA1 LAT2 TFPT TIE1 FIS1 PDLIM4 COCH GOLGA8H TMEM131L FCN3 COL2A1 TBC1D4
DEGS1 ERP29 ODC1 SORBS3 P3H2 TUBB2A OXA1L MXRA7 COLEC11 SOCS2 PLS3 FOLR1 HEY1 PSMD13 MT1G MICAL1 MRPL23 SLC18A1 NSDHL RAMP1 PLXNA1 SFTPD MIA ARHGDIB MGP
TESC MT1E HNRNPL PKP1 TSPAN14 CXCL14 LONP1 RNASE1 CEP15 GUSB MSLN PCYOX1L POLR2I PPP1R16B NUCB1 BCR PPDPF HYAL2 NOTCH1 ISOC2 NUTF2 ARG2 ASCL1 IDH3B PLLP
PPP1R7 PABPC4 GPNMB TACC2 SEMA5A PDGFRL JAG2 ARPC4 PHGDH NBEAL2 NETO2 PCYT2 PPIB PKIG UCP2 TRIM28 CACNA2D2 PKN1 PCOLCE2 MT1M IFITM2 GMPR SCGB1A1 TRIM8 MME
CLIP2 ELOVL2 FKBP10 UBE2L6 HOPX ABCA3 SH3BGRL3 FABP6 FAM174B COXFA4L2 SERPINA3 CLDN5 LOC283683 DEPP1 EGFL7 CDH5 GRN SMARCD2 MLF2 SMAD3 UROD TSLIG3A YARS1 AK1 HGS
AHCY REX1BD ZNF580 ZGPAT PCCB FKBP9 ARID5A HOXC10 LTBP4 FAM50A CYBA VWF FAM53B PAMR1 VARS1 COPG1 NUDC MMRN1 FLOT2 MLF1 PFKM WDTC1 MAZ IFITM3 PRPS1
GALC TSPAN4 STK10 RGS3 MFAP3L GTF3A ARHGEF7 TIMM17B PPP1R14B HDLBP ERCC1 SRM SOX10 DDX10 DDRGK1 TECR MB MRPL12 HSPA1A CD38 DCN LAPTM5 PTMS OGN NKX2-1
PENK ACP3 ADGRL4 SELENOW RABAC1 CD93 MAP3K6 MRPL20 PRDX4 RRAS2 HSPBP1 MAP1S FMO1 GPX3 CD79A WDR13 CENPB TMED3 SFTPB MOSPD1 APRT MT1HL1 EIF3G TAF15 DCTD

Decreased expression (250):
AKR1C3, KYNU, CA2, HACD3, SELENOP, PHACTR2, MAN2A1, TRAM1, NCK1, SCARB2, SLC1A3, EXOC5, CXCL13, SRSF1, COL15A1, ITGA6, ZMYND11, DMXL2, CCL14, PTBP3, FRS2, RPS6KA5, ZBTB35, SCAMP1, HNMT,
MAP7, SLC26A2, GDE1, ADAM28, ZKSCAN1, GNAQ, SLC26A3, AHCYL1, CXCL10, SPIN1, DLD, AKR1B10, GNA13, SLC7A11, IL18, CRK, TMOD3, CANX, EIF4G1, SGPP1, NNT, TSC22D1, ADAMDEC1, PJA2, COL4A5,
YME1L1, ARMC1, ATP6V1C1, PKP2, ADAM10, RAB32, SRP72, PLOD2, SNX7, YIPF5, HIPK3, UBR5, FYB1, ITPRID2, SNAP25, NMD3, CPA3, YWHAH, CPD, SHTN1, CLDND1, CLCA4, FNDC3B, FGL2, CALD1,
CCNG2, ATG5, TLR4, SLC16A1, ELL2, CXCL11, CLIP1, F13A1, SERINC1, MATR3, TPM4, ASPH, OSMR, CAPN7, MARCHF7, PTP4A1, NCOA3, ATAD2, SERPINB8, PAICS, CAMK2N1, SCP2, KIF5B, NHERF1, NDFIP1,
GPD2, GLUL, TXN, MMP12, GRAMD2B, AKR1C2, DIO2, CGRRF1, BCAP29, DCK, YAP1, ITPR1, PURA, NBPF10, AZIN1, KPNA4, NUSAP1, EDEM3, PCLAF, PNMA1, SLC39A6, SLC31A2, CP, RNFT1, AK4,
RAB1A, GUSBP3, CITED2, ADM, MED13, USP34, CCNB1, CHD9, GLIPR1, NIPBL, PTER, PPA1, LMAN1, LGALS2, KIF14, FOXF1, MAP3K2, DLG1, DDX21, CD164, RDX, PRKCB, MCL1, NPR3, MLLT10,
CEACAM1, IL6ST, SATB2, PTGER4, PALLD, NREP, RAB23, ME2, PALS1, NFE2L2, CEACAM6, SLC25A24, ST6GALNAC5, PPP4R3A, TRPS1, HCRTR1, GLUD2, DPP8, CRYZL1, RIDA, TSPAN6, ENPP2, CNOT8, HP1BP3, GASK1B,
RTN4, PCYOX1, TNFSF10, DMTF1, TMEM126B, FUT9, IDH3A, ELP1, PAPSS1, GSTM3, CFD, PIAS1, NUDT21, GNAI3, RASA4, GTF2I, PPP2R5E, HEATR1, PRNP, MCTP1, PDP1, TFEC, NFYA, SERPINI1, CD14,
MS4A12, RHOBTB3, WAC, LITAF, OLR1, NRAS, BTG3, TOX3, UBXN7, DSTN, CAPRIN1, ABHD17B, CBX1, ANKRD17, TNC, GABPA, AKR1C1, MYOF, ZNF91, ATP5F1C, HSPA13, NF1, TSPAN31, NACC2, ANKFY1,
DIXDC1, STK38L, CREBZF, GPR37, SS18, RPRD1A, ATXN7, ADORA2B, GHITM, CHGB, CHKB, SDC2, TJP1, SLC30A1, TFDP1, CDS1, POLR2K, DNAJB9, FNDC3A, IGSF6, UBA6, CTSS, TPD52L1, CXCL9, COG5

Link: https://ncbi.nlm.nih.gov/gene/3000
